Gene set: CRCGN017_MCF10A.TP53.M_24H:P12
Species: Homo sapiens
Database: Harmonizome dataset Carcinogenome Chemical Perturbation Carcinogenicity Signatures
Description: o-anisidine.hcl 11.16 um perturbation at 24 h in MCF10A.TP53.M (Carcinogenome)
Set type: small molecule perturbation
Association: gene-small molecule perturbation associations by differential expression of gene following small molecule perturbation
Measurement: gene expression by L1000 assay

Increased expression (8):
AGR2, LGMN, UBR7, NOSIP, PRR7, CCNF, HERC6, ACAA1

Decreased expression (3):
RAI14, PPP2R5E, COG7
